Gene list: CRCGN011_HEPG2_24H:D09
Species: Homo sapiens
Database: Harmonizome dataset Carcinogenome Chemical Perturbation Carcinogenicity Signatures
Description: n-vinylpyrrolidone-2 9.9 um perturbation at 24 h in HEPG2 (Carcinogenome)
Set type: small molecule perturbation
Association: gene-small molecule perturbation associations by differential expression of gene following small molecule perturbation
Measurement: gene expression by L1000 assay

Increased expression (277):
SYNE2, INPP4B, PPARG, HERC6, LOXL1, UBQLN2, OXCT1, ADRB2, STAP2, ABCC5, RPP38, RPL39L, PLS1, AMDHD2, CIAO3, RRS1, SNAP25, DYRK3, TBPL1, NENF, MSRA, STK10, MOK, NR1H2, CCDC92,
PEX11A, CXCL2, PRKCH, NUDT18, KCNK1, ADAT1, AGL, PARP1, MAPKAPK5, PCDHB11, JADE2, CCNA1, SLC25A13, EPN2, PPP1R13B, CYCS, LOC122526780, PRRG1, INSIG1, ARMCX1, GRB10, IDE, FZD7, TAC4, ABHD4,
ADAM10, DENND2D, ADGRE5, DDB2, ZFY, CGRRF1, MAST2, CCL2, PANK3, PTPN6, SQOR, BIRC2, RXYLT1, ZBTB35, CTPS2, TENM1, KCNG2, GPATCH8, ABHD8, EDN1, CACNA1B, USO1, SLC22A1, ITGA6, GPR143,
SLC50A1, DDX54, GSTZ1, NPPB, RNF146, GPER1, FSCN2, TEX10, KRT15, APOBEC3F, CRK, TRPM4, RPL36AL, B3GAT3, DNMT3A, KCNK12, PTK2, PPP2R3B, HIVEP2, GDAP1, ABL2, MAP7D3, DELE1, E2F2, MMP10,
CEP97, TAC1, MNMIP1, GRM4, FZD8, CAPN1, SMAP1, LCN2, IKBKE, SLC52A1, OGFRL1, CEP15, RSBN1, ZNF215, RIOX1, FBXO41, SLC25A46, ANTKMT, NT5E, WDR25, CD79B, ZFYVE21, LOC128966622, MATN4, BTK,
ISG20, PDZD7, NMNAT2, KLF2, RBM38, SLC35A3, NPY4R2, LOC124904942, PCDHGA10, ARHGAP32, THG1L, ULBP2, THSD7A, RPS6KA6, PARD6A, DPP3, EPHA3, OVOL3, CD40, ZNF423, FBXO11, USP11, THBS4, DBNDD1, MYH7,
BSCL2, AANAT, WNT7B, PADI3, TRPV4, GJA3, TMEM143, RAB11FIP2, DGKB, VRK1, ETS1, CREB1, AQP8, LAMB3, H2BC12, PCDHGA11, AQP6, ADPRM, PHKA1, PALS1, CT55, EIF5A2, TRANK1, COL11A1, RWDD2B,
ZFC3H1, CBARP, LINC02854, AKT1, EID1, SMIM40, BCL2L10, CEACAM4, TOGARAM1, CALB2, COL6A2, TMEM243, BTG1, MYO19, F2RL1, TTBK2, KCND1, KRT13, CHEK2, ZNF33B, KRT5, THAP1, AMMECR1, HTATIP2, TOPORS,
PRAMEF10, UNKL, MRPL19, MEF2B, SMAD3, HNRNPUL2, PIGZ, SLC66A3, UGT2B17, FBXO5, PRKAA1, MYBL1, PTGFR, ANKRD10, KLC3, COX6A2, SLC16A8, MYH2, QPCTL, SWAP70, EVA1B, MMP15, LMTK2, PLD3, TEC,
DNAJC4, KLHL9, HLA-DRB4, MAPK12, TAF5, GFRA3, ARL6IP4, LMF1, DDX43, ZNF257, EIF1AY, CAVIN2, CLCN2, ZNF322, PTK6, POU3F3, PPP1CC, SPAG7, RUNDC3A, S1PR4, FAT2, ABCA4, LDHB, MELK, MATR3,
KIFBP, PODXL2, MPHOSPH9, PPP4R4, GCGR, CERS4, DRD4, TCERG1, IGF2BP3, COL9A1, DGKQ, LIPC, FGF8, DST, AP1S2, GABRB3, AMH, WDCP, SOX10, PRDM10, NFATC1, CPLANE2, CREB5, CLDN14, GPT,
RRAGB, ANGPTL7

Decreased expression (194):
PCNA, FGFR4, TSEN2, COG7, COG2, TUBB6, POLR2I, LAP3, TRIB3, PECR, NGRN, HSD17B11, PLK1, MRPS2, IARS2, ITGAE, DNAJA3, ABL1, AKR7A2, SLC5A6, CCNB1, ZDHHC6, C2CD5, CNDP2, PPP2R3C,
HACD3, CHMP4B, NUP85, LDHD, ST6GALNAC2, TARBP1, TCTN1, KDM3A, SLC35F2, HMG20B, AKR7A3, GRWD1, PKIG, JMJD6, BCS1L, ADI1, LAMTOR5, SOX9, MRPS7, DPH2, DERA, UBE3C, PPP2R5E, PSMB8, PMPCA,
METTL9, MRPL46, SUPV3L1, CCNB2, GNAS, ARID5B, CEBPA, PPT1, CHST15, RHEB, SEC13, ALOX5AP, WDR7, PRPF4, TSKU, CETN2, DHX30, SAMSN1, RABEPK, PDZD2, CTDSP1, CD53, SLAMF8, TOMM6, ERBB2,
MXRA7, SAP30BP, INTS14, SNRPB, SNRPC, ITGAM, C1QA, NR0B2, TRAP1, CERS6, CLN3, CKLF-CMTM1, ATP6AP1, PSMF1, LOC124907782, CIAO2B, AZGP1, HMGCL, MYL9, ZMIZ1, ABCF3, SPOCK2, TTC38, SOBP, DYNLT1,
HLA-DMB, LLGL2, PNPLA6, CDK5RAP1, ALDH7A1, RNF187, RAB5IF, CD58, CHST11, MKS1, KANSL1, IL2RB, FBXO7, NXT1, NELFB, TMEM268, SUOX, IL17RB, RPIA, IDH3B, COA3, LCP2, PDXK, STX18, DSE,
SUMO4, MCM6, MED24, WNT5A, VCAM1, HYOU1, CTSA, TBC1D8, AOAH, MRPS10, GRPEL1, ACOX3, CRLF1, IGFLR1, ETV6, MRPL58, EIF5, SRSF2, GAK, BLMH, SLC4A2, DNAJC15, ASL, RXRA, CRTC3,
RNASE6, STK25, TGFBI, NQO2, HLA-DMA, ITGB1BP1, NR2F1, PRPSAP1, PLXNB2, SEC16A, RFC2, BRD3, TBCB, RGS2, SPCS1, ACOX1, MCAT, CTSC, LMAN2L, HSD17B10, B4GALT2, PWWP3A, CDA, AGMAT, IL10RB,
KL, RBCK1, LAMC3, NOP56, ITFG1, CCR5, FURIN, FN3KRP, LPGAT1, HAPSTR1, HIRIP3, BCL7C, TAF11, GPR65, SLC9B2, LAIR1, PANK2, PTTG1IP, TMEM184B
